Organism: Homo sapiens
Source: Harmonizome dataset LINCS L1000 CMAP Chemical Perturbation Consensus Signatures
Set type: small molecule perturbation
Association: gene-small molecule associations by differential expression of gene following small molecule perturbation
Measurement: gene expression by L1000 assay

Increased expression (1):
NFATC4

Decreased expression (2):
SLC5A6, STX1A

Gene set: sulfathiazole
A 1,3-thiazole compound having a 4-aminobenzenesulfonamido group at the 2-position. (Chemical Entities of Biological Interest Ontology, CHEBI_9337)
